# RPS6KL1

Organism: Homo sapiens
Source: CM4AI KOLF21J CRISPRi Gene Perturbation Atlas, Harmonizome

Up-regulated genes (250):
A1CF, A4GALT, ABCE1, ABI3, ACTL8, ACTR3C, ADGRE1, ADGRG3, ADH6, ADRA2A, ADRA2B, AGR2, AHRR, ALAS2, ANKRD55, ANKS4B, APOBEC3D, APOL1, ARGFX, ARHGAP31, ARL14EPL, ARSF, ART1, ASIC4, AXDND1,
BAHCC1, BAIAP3, BTNL9, C12orf57, C19orf38, C1orf146, C2CD4B, C3, CALHM2, CALHM6, CALML6, CAMK2B, CCDC87, CCL27, CCL5, CCNL2, CELA2A, CEP104, CHRNB2, CIMAP2, CNGB3, CPVL, CRYGN, CSNK2A3, CSRP3,
CTSF, DAND5, DCST2, DENND2D, DESI2, DGCR6, DNAH2, DPH5, DPPA3, DPRX, DRICH1, DSC2, DYRK1A, ECSIT, EFEMP2, EGFL6, ENPP3, EPHA10, ERVH48-1, ETNPPL, FAM135B, FAM186A, FAM186B, FAM3C, FBXO47,
FER1L6, FETUB, FGF9, FGFR1, FGR, FIMP1, FSD2, GABRA2, GALNT9, GDPD3, GFI1B, GNAT2, GP1BA, GPR75-ASB3, GREP1, GRIK5, GRIN2A, GRK1, H1-6, HBZ, HCRTR1, HIBCH, HIGD1C, HK3, ID3,
IDI2, IFIT1, IL5RA, IMPG1, INHBC, INSC, IRGM, IRX3, ITLN2, KCNK13, KIAA1671, KLHL6, KMO, KMT5A, KPNA6, LAGE3, LEKR1, LILRB3, LKAAEAR1, LMNTD1, LRRC19, LRRC56, LRRK2, MAP9, MCL1,
METTL5, MFAP4, MICB, MLPH, MMP20, MPP1, MRAP, MROH6, MS4A7, MTARC1, MTERF2, MTMR11, MXRA5, MYMX, MZT2B, NANOS2, NATD1, NEFH, NEURL3, NKD2, NMB, NOD2, NR2F2, NRGN, ONECUT3,
OR2A42, OR2H2, OR2V2, OSBPL3, PAK4, PALM3, PAM16, PANO1, PARVB, PAXIP1, PCDHB12, PFN4, PITX3, PIWIL2, PKDREJ, PLA2G2C, PLCXD1, PLEKHB1, PLXDC2, PNMA8B, POF1B, POTEF, POU5F1B, PPP1R17, PPP1R3F,
PRAP1, PRODH, PROKR1, PRSS51, PSEN2, PTGER2, QRFP, RAB40B, RAI2, RBM24, RBM33, REP15, RIBC1, ROPN1B, RORC, RPEL1, SCML1, SERPIND1, SERPINF2, SLC22A6, SLC2A2, SLC2A3, SLC39A5, SLC6A3, SLFN5,
SMIM22, SNAI1, SPACA3, SPEM1, SPMIP8, STX11, STYXL2, SULT1C4, SYT5, TBC1D10A, TBC1D10C, TEKTL1, TEX29, TF, THPO, TIGD3, TLE6, TLR5, TMEM132E, TMEM171, TMEM178B, TMEM229B, TMEM255A, TMTC2, TREH,
TRIM8, TTC22, TTLL9, TUBA4B, TUBA8, UBAC2, UCP3, UPF3A, USP44, USP6, UTS2, VAMP5, VSTM4, VSX2, WFDC1, WNT9B, ZACN, ZBTB42, ZDHHC12, ZFAND1, ZNF324, ZNF492, ZNF703, ZNF804A, ZSCAN30
